PANK4
Homo sapiens, CM4AI KOLF21J CRISPRi Gene Perturbation Atlas, Harmonizome

Up-regulated genes (290):
CALR3, RPA4, STAB2, RGPD6, CD164L2, CNTN5, GAL3ST2, ANXA8, L1TD1, SFN, TMEM276, VXN, IL18R1, EPCIP, PNLDC1, C8orf74, CNPY4, SNAPC1, LGALS14, HSD17B13, CLRN1, MISP3, FAM131C, PTAFR, SERPINI2,
SPEGNB, BTLA, IGF2BP1, PGR, SP100, PLP2, FAM167A, RNF187, NR4A3, SRP14, HES3, SPATS1, OR56B2, MPC2, ZER1, ACP7, SYTL1, VTN, SPMAP2L, SMCO2, GNAI3, PRR29, ARHGEF38, NARS2, KCNJ11,
CRYBA4, PAX4, DUSP10, B3GNT8, FGF4, MEOX2, GSTA4, BGN, ICAM3, ARR3, SYCE3, GDF9, PDYN, EDN3, CBY2, TBL2, S100G, SIM2, ART1, GP5, LEPR, YBX2, SH2D1B, GAS1, SMU1,
SH2D4B, PAX5, ALKAL1, ZNF487, SH2D6, ZNF93, COX5B, PACRG, PLA2G4D, SMKR1, SHC4, STPG4, LYST, PCLAF, CHTOP, GATA2, GABRR3, ZNF470, LURAP1L, UBQLN4, SMARCA2, TPRX1, ZNF284, SACK1F, SPINT4,
YME1L1, SPAAR, TERB1, RABGEF1, PEAR1, ADAM18, SOX14, STRAP, SIK1, THSD8, LCT, TAMALIN, MYH15, COL4A4, EGFL6, CD34, APAF1, EMC7, TRIM17, A3GALT2, FBXO39, FUNDC2, F2RL2, DUSP5, LAMA4,
MROH6, ZNF428, SHE, PLA2G4B, OR5H6, MYH8, TSHR, SLC22A10, B3GNT9, TTC4, GJC2, OR56B1, IGSF22, UBE2Z, ARL5C, FAM174B, STT3B, TBC1D15, GTPBP6, CTXND1, ACSBG2, UPK2, CXCL14, TSR1, ANXA2R,
QPRT, ACTL8, PNLIPRP1, LRG1, NPIPA9, PITX2, IGIP, C22orf31, CFP, SPMIP9, GOLGA8R, CA8, SEPTIN5, UBQLNL, GPR37L1, NECTIN4, PCDHA6, LIX1L, TBC1D10C, MST1, RUFY4, SPMIP1, HPSE2, C1orf105, CDKN2A,
PRDM6, PIRT, CHN2, DEFB134, P2RY8, SLC10A1, CEP85L, C1QL4, SNRPD1, LDLRAP1, CCDC152, ARHGAP31, CCDC172, ZNF503, SHISA7, CYP27B1, ARF5, SLC44A3, GLRX3, C1orf53, RNF150, NUDCD2, SGMS2, GCSAM, TLDC2,
ENTHD1, VPS29, SLC16A6, APOB, EDN1, HMX2, GYS2, NFIL3, PSD4, CYP2D6, GSC, ADH6, MED4, PIDD1, ZNF547, C3orf70, HES4, RABEPK, FER1L6, GGACT, TICRR, PGAM2, UBXN4, CRLF2, IL11,
MRE11, C11orf52, SHLD3, CBLIF, SLC25A20, CUL9, ACKR2, CD19, BATF2, LAMB3, NLRP10, RFPL2, DRC12, CCN3, SMIM45, OR52H1, ALG10B, SLC6A1, KLHL34, ADAMTSL4, ZNF165, RNF222, KLHL31, OR2A42, TEX19,
ANKS4B, ZMAT5, CFAP74, TP63, TOB1, C20orf204, ADGRG7, EXPH5, AMZ2, SPEM1, DEPP1, ARL8B, MYCT1, MYOCOS, NPFF, CACNA1F, FILIP1, TMSB4X, ITIH2, ASIC3, PRAMEF12, WARS1, LOC124903233, TEX12, SLC4A10,
CPM, FGF18, SRD5A2, NGB, ZNF554, TBX10, SEMA6B, SCNN1D, FLT3, GK3, SLA, TEP1, AGBL5, EPHA10, C1QTNF1
